Organism: Homo sapiens
Source: Enrichr library LINCS L1000 Chem Pert Consensus Sigs
Set type: genes differentially expressed after treatment with a drug or compound
Resource: https://maayanlab.cloud/sigcom-lincs/#/Download

Up-regulated or higher (250):
CDKN1A SMYD2 DIRAS2 ARPC1A SELENOT TOB1 SET SLBP TNFAIP2 ADAM28 PKM MMP13 SLC35F2 BEX3 SH3TC1 PIH1D1 RUVBL1 SULF1 BID RGCC ADM CCT4 CD9 PLEKHB2 AKR1C3
CCNB2 ADD3 CAPN2 DAZAP2 DSTN NBPF10 IL15RA FCER1G SEL1L3 NCBP1 ERO1A TGFB1 LRRC15 RIN2 PTGS2 CDCA3 ORC5 MTCL1 LCN2 GLUL PDGFC CCDC92 CCDC51 MT1M MAFB
FBN2 GJA1 MDK S100A8 MYL1 CKB MNDA SLC38A1 FBXO21 KRT16 CASK EXO1 MARCKS JOSD1 IL32 PXDN MMP11 PSMF1 MMP12 RANBP1 DLD HSPA8 MKNK1 KRT13 IFRD2
PCSK6 MAP3K5 PGD RNF146 PF4 LRRC17 SIRPA BAG3 CLIC3 MYL5 UMPS TBC1D2 PTP4A1 FSCN1 CSTB ADAM9 MCM2 TLR4 PFKFB3 LYPD1 COL11A1 TNNI1 ISG15 CORO1C ID1
AFG2B TMEM14A DUS4L PACSIN3 HSPA1A ID3 CEMIP FZD5 TNS3 SIRT3 MPO MLC1 PLP2 CXCL11 UGT2B17 CAPZA2 FOXF2 F3 ITPRID2 PON2 CDA SYNGR3 MYH2 NTRK2 HSPD1
DNAJA3 NDUFAF1 WNT5A PLK1 TNNC1 DHRS3 UBE2A AZU1 GPM6A KRAS PI3 ARNT2 NDUFB5 PTTG1IP ACO2 S100A9 CCK ADGRE1 ATP1A2 ZIC1 TALDO1 SLC1A3 TENM1 REG3A MYL2
SNX13 SLN CA2 GATM GFAP LSM1 S100A12 TACSTD2 PFKM PFKP PSMG1 KRT18 MSRB1 PRKCI NSFL1C GART HACD3 IFI30 DENND1A APOL1 CELSR1 CTSZ CST3 SMYD3 PRPF4
CBS PWP2 PERP BYSL KIFAP3 ZNF395 LGALS3 PSMC3 POSTN GABRA1 S100A10 GPRC5A DDX3Y IVL MALL MAP7 AP2B1 PMPCA ZNF586 GSTM3 MYBPC2 MICAL2 S100P FAM86B1 TRHDE
KDM5D REG1B SLC4A4 PPIF ANPEP SPRR3 HMOX2 CLC RNASE2 ANXA2 CAV2 CST7 DFFA TBC1D9 CGA SMAD6 KRT17 TMPRSS4 CCNC ALOX5AP VOPP1 S100A7 CCNE1 EXOSC4 SLC7A11
CAMK2N1 CEMIP2 C1QA SLC16A1 STUB1 TNNC2 EIF1AY TIMP2 POLR1C TBL1XR1 PPBP DNAJC12 BIK FGFR3 TTN TMBIM1 HOMER3 ABHD6 BASP1 HEY1 KRT6A TFRC DNAJA1 CALM3 PLAUR

Down-regulated or lower (245):
A2M, ABCA8, ABI3BP, ACKR1, ADGRG2, ADGRL2, ADH1B, AGTR1, AKIRIN1, ALCAM, ALDH1A2, ALDH1A3, ALDH2, ANK2, AOC3, AOX1, APOD, APOH, AQP3, AR, ARHGEF40, ARL4A, ARMCX1, ARMCX2, ASS1,
ATP8A1, C7, CAMLG, CBLB, CCDC69, CCL19, CCL21, CCN2, CD200, CD52, CEACAM5, CHGB, CHI3L1, CHRDL1, CLGN, COCH, COL14A1, CPEB1, CPQ, CRABP1, CTSC, CXCL1, CXCL12, CYP1B1, CYP4B1,
DCN, DCT, DIMT1, DLC1, DLK1, DPT, DPYD, DUSP6, EDNRB, ELF5, EMP2, ENPP2, ENPP4, FABP4, FABP7, FAXDC2, FBLN5, FGB, FGF13, FGF9, FGG, FHL1, FKBP11, FKBP1B, FMO2,
FMO3, FN1, FOLR1, FRZB, G0S2, GABRP, GALNT11, GAS1, GLB1L2, GLI2, GLS, GNAS, GOLGA8H, GPC3, GULP1, HGF, HLA-DQA1, HMGB2, HOXC6, HPGD, HSD17B4, IGF1, IKZF1, IL33, IL6ST,
IMPDH2, INSM1, IQGAP2, ISOC1, ITGA4, ITM2A, JADE1, JAM3, JMJD1C, KRT23, KRT7, L1TD1, LAMP5, LCK, LDOC1, LEPR, LMCD1, LMO3, LPL, LXN, MAF, MATN2, MCAM, MEOX2, MFAP4,
MFAP5, MLPH, MSN, MX1, MYCBP, MYH11, NAP1L1, NAP1L3, NCAM1, NCK1, NDN, NDUFA1, NEBL, NFAT5, NFATC3, NFKBIB, NKAIN1, NOL3, NOP53, NR1D2, NR2F2, NTS, OFD1, OGN, PBX3,
PCGF2, PCK2, PDCD4, PDGFRA, PDZRN3, PEG3, PIK3R1, PIP, PLA2G2A, PLAAT3, PLAGL1, PLCB1, PLSCR4, PMEL, PNISR, PRKACB, PRKCB, PROM1, PRUNE2, PSIP1, PTGIS, PTPRN2, PUDP, RABGGTB, RAPGEF2,
RARRES1, RBM26, RBP4, RBPMS, RELN, RGS4, RIMS3, RNF130, RPS27L, RUNX1T1, SASH1, SCG5, SCGB1A1, SCGB1D2, SCGB2A2, SELENBP1, SELENOP, SERPINF1, SETBP1, SFRP1, SH3BGRL, SIDT2, SLC19A2, SLC5A6, SLIT2,
SLIT3, SMC1A, SORBS2, SOSTDC1, SOX10, SRD5A1, SRPX, SRSF5, ST6GALNAC5, STK26, STS, STXBP1, TAC1, TBC1D4, TBC1D9B, TBCA, TCL1A, TDG, TFPI2, TGFBI, TGFBR3, TMEM131L, TMEM45A, TMSB15A, TMX4,
TNC, TNFAIP8, TOX3, TRAF5, TRIM8, TRIT1, TSPAN13, TXNIP, TYRP1, UGCG, USP9X, VAMP1, VEGFD, VIM, WASHC4, WDTC1, WWOX, YWHAB, ZDHHC6, ZW10

Set: Amphotericin-B
